Organism: Homo sapiens
Source: Harmonizome dataset Carcinogenome Chemical Perturbation Carcinogenicity Signatures
Set type: small molecule perturbation
Association: gene-small molecule perturbation associations by differential expression of gene following small molecule perturbation
Measurement: gene expression by L1000 assay

Increased expression (32):
- STIMATE (STIM activating enhancer)
- RPP38 (ribonuclease P/MRP subunit p38)
- CCL2 (C-C motif chemokine ligand 2)
- SNAP25 (synaptosome associated protein 25)
- UBQLN2 (ubiquilin 2)
- KLHL21 (kelch like family member 21)
- CHAC1 (ChaC glutathione specific gamma-glutamylcyclotransferase 1)
- CHMP6 (charged multivesicular body protein 6)
- PRR15L (proline rich 15 like)
- TIAM1 (TIAM Rac1 associated GEF 1)
- IKBKE (inhibitor of nuclear factor kappa B kinase subunit epsilon)
- GPATCH8 (G-patch domain containing 8)
- CHEK2 (checkpoint kinase 2)
- FASTKD5 (FASTK mitochondrial RNA regulator 5)
- TFG (trafficking from ER to golgi regulator)
- RNF167 (ring finger protein 167)
- HSPA14 (heat shock protein family A (Hsp70) member 14)
- CYCS (cytochrome c, somatic)
- YIF1A (Yip1 interacting factor homolog A, membrane trafficking protein)
- HLA-DRA (major histocompatibility complex, class II, DR alpha)
- SLC35G2 (solute carrier family 35 member G2)
- PTK2 (protein tyrosine kinase 2)
- DPF2 (double PHD fingers 2)
- FAM171A1 (family with sequence similarity 171 member A1)
- EPHA3 (EPH receptor A3)
- WFDC2 (WAP four-disulfide core domain 2)
- BIRC2 (baculoviral IAP repeat containing 2)
- STAM (signal transducing adaptor molecule)
- ZBTB11 (zinc finger and BTB domain containing 11)
- TMEM59 (transmembrane protein 59)
- NDST4 (N-deacetylase and N-sulfotransferase 4)
- CYP19A1 (cytochrome P450 family 19 subfamily A member 1)

Decreased expression (24):
- LDHD (lactate dehydrogenase D)
- IARS2 (isoleucyl-tRNA synthetase 2, mitochondrial)
- ABL1 (ABL proto-oncogene 1, non-receptor tyrosine kinase)
- THAP11 (THAP domain containing 11)
- TARBP1 (tRNA guanosine 2 -O-methyltransferase TARBP1)
- ST6GALNAC2 (ST6 N-acetylgalactosaminide alpha-2,6-sialyltransferase 2)
- ITFG1 (integrin alpha FG-GAP repeat containing 1)
- FGFR4 (fibroblast growth factor receptor 4)
- FAIM (Fas apoptotic inhibitory molecule)
- LOC124907782 (dual specificity protein phosphatase 22)
- TLE1 (TLE family member 1, transcriptional corepressor)
- PCNA (proliferating cell nuclear antigen)
- AZGP1 (alpha-2-glycoprotein 1, zinc-binding)
- PKIG (cAMP-dependent protein kinase inhibitor gamma)
- DSG2 (desmoglein 2)
- KCTD3 (potassium channel tetramerization domain containing 3)
- SLC7A5 (solute carrier family 7 member 5)
- RANBP10 (RAN binding protein 10)
- OSTM1 (osteoclastogenesis associated transmembrane protein 1)
- LSM5 (LSM5 homolog, U6 small nuclear RNA and mRNA degradation associated)
- RFC2 (replication factor C subunit 2)
- NT5M (5',3'-nucleotidase, mitochondrial)
- STAB1 (stabilin 1)
- KANK3 (KN motif and ankyrin repeat domains 3)

Gene list: CRCGN011_HEPG2_24H:C05
dimethoxane 2.48 um perturbation at 24 h in HEPG2 (Carcinogenome)
